3hr aspirin
Rattus norvegicus, Enrichr library TG GATES 2020

Set type: genes differentially expressed in rat or human cells and tissues after a compound
Resource: https://toxico.nibiohn.go.jp/english/

Genes (286):
Pptc7, Ell2, P2ry1, Slc25a25, Inhbe, Arrdc3, LOC100910424, Cyp17a1, Bcor, Stbd1, Fam222a, Smad3, Ptpn21, Slc7a2, Pde4b, Kank1, Id2, Ifrd1, LOC102550606, Poglut3, Rsrp1, Sh2d4a, Ncoa5, Mab21l3, Ddx60,
Rab40b, Arhgap21, Lpin2, Ocln, Zfp697, Nudt4, Xcl1, Cobl, Cebpb, Cbll1, Pdk4, Cldn14, Crem, Mex3b, Zeb2, Chd7, Slc9a6, Tpst2, Ppara, Zfp958l1, GM28035, Gabarapl1, Slfn5, Klf11, Nae1,
Pla2g15, Anks4b, Nfe2l2, Trim14, Slc8b1, Bcl2l11, Zfp846, Stard13, Cotl1, Eva1a, Jade1, Trim25, Igfbp3, Frmd4b, Fubp1, Gck, Insig1, Slc4a1, Ppargc1a, Ccn2, Nr2f2, Tat, Grk6, Igfbp1, Mfsd2a,
Gabpb1, Slc49a4, Hey1, Dclre1a, Fpgt, Xiap, LOC102555644, Nabp1, Dab1, Depdc7, Cers6, Zfc3h1, R3hdm2, Kank2, Cstf3, Slc26a1, Meis1, Tubb4b, Ppp1r15b, Nfkbiz, Luc7l3, Kdm2a, Ppm1k, Fbxo33, Fmo3,
Zkscan1, Tspyl4, Alkbh2, Arhgap24, Ppp1r3b, Ccdc66, Apol9a, Asl, Fosl2, Cxcl11, Trib3, Mbnl2, Fahd1, Rbm14, Rffl, G0s2, Thoc5, Marcks, Ube2g2, Hepacam, Il6r, Esm1, Cdip1, Foxp1, Cdkl5,
Onecut2, Ankrd33b, Sds, Icoslg, IFI211, Eif1a, Spsb1, Trim35, Lcp1, Med13, Tgs1, Ahctf1, Zng1a, Btg2, Mid1ip1, Rbpms, Svil, Coq10b, Lpin1, Fnip1, Gadd45b, Slc25a33, Rab30, Rora, Hs6st1,
Dimt1, Klf9, Cdk12, Slc2a1, Ptprc, Mapkapk2, Inhba, Ddhd1, Usp38, Sgms1, Klf6, LOC100912622, Tshz1, Tuba4a, Tob1, Acer2, Sec16b, RBM12B1, Zftraf1, Eeig2, Veph1, Inpp5f, Tcf7l2, Nceh1, Chordc1,
Crat, Tent5a, Ints6, Eepd1, Slc25a15, Arid5b, Cdk2ap2, Irx1, Pxylp1, Nacc2, Bcl3, Hdhd3, Trim47, Cxcl1, Tmem39b, Sesn2, Grb7, Trib1, Patj, Lyrm2, Mtap, Edem1, Nupr1, Fastkd5, Ube2d1,
Ctsl, Eif4ebp3, Polr1e, Klf15, Gata4, Zfp189, Otub2, Jun, Pcsk9, Pla2g12a, Msra, Phaf1, Slc25a32, Irgm2, Irs2, Mdfic, Lurap1l, Por, LOC102550246, Msantd2, Ralgps2, Pank3, Got1, Maf1, Zfhx3,
St6galnac3, Hmgcr, Trim36, Efna5, Rnf125, Angptl4, Zfp207, Strn, Irs3, Lima1, Cyp4a1, Rpp38, Gnl2, Tnfaip2, Dtx3l, Acyp1, Mafb, Mt2, Nr1h4, Plpp3, Chac1, Map2k6, Slc38a2, Csnk1d, Il1rn,
Tubb2a, Cpt1a, Pvr, Psmd5, Fndc3a, Foxn2, Tsc22d1, Plekha5, Gclm, Crebrf, Ivns1abp, Irf2bp2, Palm2akap2, Iqsec1, Lpar6, S1pr1, Gpam, Wwc2, Prmt2ip, Cep152, Kif21a, Pex11a, Rfx7, Tmem268, Nnmt,
Ash1l, Eprs1, Sdc4, Atp1b1, C11h21orf91, Tgif1, Enc1, Glt1d1, Klf2, Sec31a, Mat2a
